Silenced gene: EFR3B
Species: Homo sapiens
Database: CM4AI KOLF21J CRISPRi Gene Perturbation Atlas, Harmonizome

Up-regulated genes (245):
A1CF, AAAS, ABHD1, ACADVL, ACSM3, ADA, ADAMTS9, ADAMTSL5, AFM, ANKRD39, ANXA13, AOC1, AP2A2, AP3D1, APOC4, ARL14EPL, ARSJ, ATG9B, BABAM1, BEST4, BSX, BYSL, C18orf63, C3AR1, C3orf62,
C5AR2, C6orf132, C6orf58, CACNG1, CALHM5, CAMK2B, CAPN9, CAPSL, CASS4, CCDC70, CCDC88A, CCDC92, CCL5, CERKL, CFAP36, CHAD, CHTOP, CLDN24, CMPK2, CNTF, COL7A1, CPLX4, CPSF4L, CRADD, CSTF2T,
CSTL1, CTSS, CYP2C19, DBH, DDX10, DES, DGCR8, DNASE1L2, DPYSL4, EDDM3A, EIF4E1B, EIF4EBP1, ENPP6, EPHB3, ETV3L, EXOC6, F5, FBLN7, FBXL6, FBXO7, FCER1G, FCRL5, FIBIN, FOXN4, FSHR,
FXYD6, GAD1, GALP, GNG8, GP2, GPR37L1, GPR68, GSC, GSTT2B, GTF3C5, GYPE, GZMM, H2AC14, H4C3, HAMP, HK3, HLA-DMB, IP6K3, KCNC1, KCNJ8, KCNK9, KDSR, KHDC3L, KIF4A, KLF1,
KLF4, KLHL10, KLHL31, LAMP3, LAP3, LBHD1, LCN1, LILRB3, LMX1A, LRRTM1, LST1, LY6S, MAB21L1, MAEL, MAGEA12, MAGEB1, MAGEC3, MAGED4, MAGI3, MAGIX, MAMLD1, MCTS1, MISP, MLANA, MORN4,
MROH5, MS4A12, MS4A14, MS4A7, MTTP, MYEOV, MYMK, NBPF9, NCAPD3, NKAP, NLRP10, NOS2, NOX3, NPPA, NUTM2G, OCM, ODAPH, OPA3, OPRL1, OR2AG2, OR4E2, OR52P1, P2RY6, PADI2, PATE4,
PAX5, PCDHA3, PCDHA8, PDE6A, PDE6C, PDZRN4, PGAM4, PGC, PKD2L1, PLA2G12B, PLEKHO2, PNLDC1, PNPLA1, POGK, POU3F3, PRKCZ, PRKG1, PRR23A, PRSS21, PRSS55, PSD2, PSG3, PSKH2, PSORS1C1, PTGDR,
PTPN7, PTPRM, QRICH1, RELCH, RGPD3, RGSL1, RIBC1, RNF207, ROM1, ROPN1B, RS1, RUBCNL, SAA1, SCNN1D, SEC11A, SELPLG, SERPINB2, SERPINE2, SFXN3, SH3TC1, SHCBP1L, SHISA7, SLC15A5, SLC16A11, SLC22A24,
SLC38A3, SMPD1, SMYD3, SNRNP25, SPDYE10, SPMAP2L, SPP2, STK33, STX11, TACSTD2, TAFA2, TAS2R19, TAS2R46, TBC1D28, TBC1D3B, TBL2, TBX3, TCN1, TEKT2, TEX38, THEM5, TIMD4, TMEM100, TMEM132E, TMEM204,
TMPRSS13, TNFAIP3, TPH1, TRIT1, TRPC7, TSKS, TSPAN8, UGT2B7, UNC93A, UPB1, VEGFD, VWA8, WASHC4, YIPF7, ZAR1L, ZBED6, ZC3H12A, ZMYND19, ZNF491, ZNF639
